Gene list: Enzastaurin
Species: Homo sapiens
Database: Enrichr library Proteomics Drug Atlas 2023
Set type: proteins whose abundance changes after treatment with a compound
Resource: https://www.nature.com/articles/s41587-022-01539-0

Up-regulated or higher (142):
SYTL2 ZNF799 MARCKSL1 HMGXB3 NPHP1 RPL26 SCARA3 PLA2G15 HSP90AB1 ENO1 COA7 CUEDC2 ESRRA SLX4 FAM204A AJUBA CDCA5 AREG ATP5IF1 ZNF296 CD320 TGFB1 CBX5 PRELID3B DNAH14
LRPAP1 CTNNB1 PRELID1 ZNF689 ZNF436 NPM1 RCAN1 PTMA TRIAP1 SLC71A2 FAM89A PRMT8 TIMM9 HNRNPC KLK6 IFI30 CBX3 CXXC5 ATP23 RUNDC1 TIMM23 MAN1A1 JAG1 SNRNP48 SLC1A5
SRRD STEAP1 TMEM248 LAMTOR1 ZNF92 MEX3D MRFAP1 PITX2 SIVA1 MAST2 ITGAM RPS25 PTP4A1 RUNX2 RPL10L PPHLN1 CUTA EREG PAQR7 RFX2 ZNF827 AMOT NR2F2 SLC19A2 RBP1
LYAR ACSL4 AXIN2 VSNL1 GINM1 PCLO ZNF106 EEF2KMT FRRS1 KLF13 IL6ST TENT2 TIMM8A GPATCH3 GPATCH4 LMOD1 MCM9 SLC22A23 ZNF146 NDFIP1 POLE4 GSKIP LRR1 COX6B1 FBL
PAAF1 PPCDC GPATCH11 MSX1 EPOP TFAP2E NHSL1 FOXC1 NEU1 TCF7 MFAP3L ABHD2 ZNF195 DHCR7 SLC2A13 NPDC1 DDX24 CHST3 SEMA3C TTYH2 LAPTM4A TEN1 PPT1 ITPKA SP100
ETS2 ZNF430 NPHP3 TXNDC17 SLF2 CDK6 TBX3 POLR1D VDR HMGCR MPZL1 ZNF385A BCAP31 PTPDC1 CHRNA5 SIRT7 DERPC

Down-regulated or lower (148):
AASDH ABCB11 ABHD4 ACY1 ADD3 ADGRG6 ADGRV1 AHNAK AHNAK2 AKAP12 ALDH3B1 AMPD1 APOL2 ARHGDIB ARHGEF10L ARL14EPL ATG13 AXL AZGP1 BCAS3 CALCOCO1 CASP4 CCDC186 CCDC28A CCNDBP1
CEP97 CLDN3 COQ2 COQ8A CPA4 CYBRD1 CYP24A1 CYP2U1 DAAM1 DIP2B DLG5 DST DUSP4 DUSP5 EAPP EHD2 ELF3 ELFN2 EPB41L5 ERRFI1 EVPL FAM117A FBXL2 FCHO2 FOSB
FTH1 FTL FZD7 GPRC5A GRB7 HELB HELZ2 HERC3 IFIH1 IGFBP6 IQGAP3 IRF2 IRS2 ITGB4 KCTD17 KLF5 KLHDC2 LAMB3 LMBRD1 LOXL2 LZTFL1 MAFF MAGI1 MBNL2 MCOLN1
MFSD8 MIEF2 MPND MSL3 MT2A MYBPC1 MYH15 MYO1E NCKAP5L NDRG1 NEK7 NEU3 NFATC2 OBSL1 OPTN OTC PARP9 PBXIP1 PCDH1 PCMTD2 PDCD4 PKHD1L1 PLAU PLAUR PLCB4
PNPLA8 PPL PRR36 RALGPS2 REX1BD RNF181 RTN1 RTN2 S100A5 SEC14L1 SEMA4B SERPINE1 SLC16A6 SMAD3 SNCA SOD1 SPSB3 ST3GAL6 STK17A STMN3 SUN2 SYDE1 TACSTD2 TBC1D32 TDRKH
TFDP2 THSD4 TIMP2 TNFRSF6B TNS2 TNS4 TUFT1 ULK1 UNC13D UNKL UTP14C VSIR WBP2 WNT16 YIPF1 YPEL5 ZER1 ZFAND6 ZNF185 ZNF490 ZNF740 ZRANB1 ZSWIM7
